# Long-Term Absence Langerhans Keratinocytes GSE140849 1

Organism: Mus musculus
Source: Enrichr library RNAseq Automatic GEO Signatures Mouse
Set type: genes differentially expressed between conditions of a GEO RNA-seq study

Up-regulated or higher (250):
Aak1, Abca2, Abr, Acap1, Ace, Acot11, Adamtsl3, Adcy7, Adgrl1, Adora3, Akt3, Ankrd44, Anxa6, Apobec3, Arap3, Areg, Arhgap26, Arhgap30, Arhgap45, Arhgef2, Arhgef6, Arl2bp, Arl4c, Atcay, Atp2a3,
Atp8b4, Avil, B4galnt1, B4galnt4, Bambi, Bin1, Camk2g, Card11, Ccr8, Cd37, Cd3d, Cd3g, Cd48, Cdc42se2, Cdyl2, Celf2, Cers2, Cers4, Chst11, Chsy1, Clnk, Cmya5, Cntn1, Cntrob, Col27a1,
Cops4, Coro2a, Crem, Csk, Ctla2a, Ctnnd2, Ctsc, Ctsw, Cyfip2, Ahrr, Cytip, Cyth4, Dapk2, Dennd3, Dennd4a, Dock10, Dock5, Dock8, Dpysl2, Dse, Elmo1, Elovl5, Emp3, Epb41l2, Evl,
Fam174b, Fermt2, Fgd5, Fmnl1, Foxred2, Fxyd5, Fyb1, Fyn, Galnt6, Gcnt1, Gem, Glrx, Gm44511, Gna12, Gna13, Gng2, Golm1, Gpr171, Gpr68, Grap2, Gvin4, Herc3, Hid1, Id2, Igf2r,
Ikzf1, Il10ra, Il12rb1, Il2rg, Inpp5d, Iqsec1, Irak2, Itgae, Itgal, Itgb7, Itk, Itm2c, Jak3, Kcnma1, Kif21b, Klrb1b, Klrk1, Laptm5, Lax1, Lbh, Lck, Lcp2, Ldlrad4, Lgals1, Lgals3bp,
Lime1, Lpin1, Ly6e, Lyst, Malt1, Map1b, Map2, Mapk11, Mapk8ip1, Mapre2, Matk, Me2, Nbeal2, Neurl3, Nfkbid, Nfkbie, Nif3l1, Nkg7, Nlrc3, Orai2, Pacs2, Pag1, Pbxip1, Pde3b, Pde7a,
Pdxk, Pea15a, Peds1, Pik3c2b, Pik3cd, Pik3cg, Pim2, Pip4k2a, Pitpnc1, Pitpnm2, Pkn1, Plcg1, Pld3, Plekha2, Plk3, Plscr1, Pltp, Ppm1h, Ppp1cc, Ppp1r16b, Ppp3cc, Ppp6r1, Prex1, Prkacb, Prkar1a,
Prkch, Prox2, Psd4, Ptafr, Ptk2b, Ptprc, Rab27a, Rab4a, Rasgef1b, Rasl11b, Rassf5, Rcc1l, Rcsd1, Rgcc, Rgs1, Rgs2, Rhoh, Rinl, Ripor2, Rnf150, Runx2, S100a4, Samd13, Samsn1, Sap18,
Saraf, Scart1, Scn8a, Selplg, Sema6d, Septin1, Septin11, Septin6, Sesn3, Sh3kbp1, Slc37a3, Slc39a14, Slfn8, Smad7, Snx18, Spry2, Spry4, Spty2d1, St8sia4, Stk17b, Swap70, Syne3, Sytl2, Sytl3, Tacc1,
Tbcel, Tcf7, Themis, Thy1, Tmsb10, Tnfrsf1b, Tnfrsf9, Tox, Lcp1, Traf1, Traf4, Trat1, Trbc1, Trbc2, Trgc2, Trgc4, Trgv2, Trpv2, Ttbk2, Txndc11, Unc5b, Unkl, Vgll4, Vim, Zc3h13

Down-regulated or lower (250):
5031439G07Rik, Adamts14, Adcy6, Adgra3, Adgrg6, Adk, Agrn, AI661453, Akap1, Aldh2, Als2cl, Ank3, Ano1, Anpep, Anxa1, Anxa4, Apoc1, Apoe, App, Arhgap32, Arhgef4, Art4, Arvcf, Asap1, Atp2b4,
Atp5if1, Bcam, Bmp1, Bmp2, Bmp3, Bmp4, Boc, Bok, Cachd1, Cacnb3, Camta1, Cask, Cav1, Cavin1, Cavin3, Cbr2, Cbs, Ccdc120, Ccdc3, Ccl27a, Cd109, Cd151, Cd81, Cdc42bpa, Cdc42bpg,
Cdc50b, Cdh13, Celsr1, Celsr2, Chdh, Chst15, Ckmt1, Clca3a2, Clu, Col4a2, Col4a5, Col4a6, Col7a1, Crip2, Cst3, Cttn, Cxcl14, Cyb5r3, Cyp4b1, Dab2ip, Ddr1, Defb6, Dennd2b, Dgka, Dnase2a,
Dock1, Gpt, Dst, Efna1, Efs, Ehd2, Elmo3, Epb41l4b, Ephb3, Ephb4, Eps8l2, Erbb3, Esrp1, Esrp2, Esyt3, Etl4, Exosc6, F11r, Fam220a, Fgfr3, Fkbp9, Frem2, Fxyd3, Galnt18, Gas6,
Golim4, Gpc4, Gpsm2, Grb7, Hbegf, Hmgn1, Hook2, Hspb8, Htra1, Ifitm3, Inava, Irx2, Irx3, Itgb4, Jag2, Kank1, Klf11, Klf3, Klf9, Krt15, Krt17, Krt5, Krt79, Lama3, Lama5,
Lamb2, Ldlrap1, Lgals7, Lonrf3, Lpcat2, Lrp1, Lrp4, Lrrc42, Ltbp3, Ltbp4, Ly6d, Lypd6b, Lzts2, Mab21l4, Mafb, Magi1, Man1c1, Mapkbp1, Marcks, Mark4, Mb21d2, Mboat1, Mcc, Megf8, Mical2,
Mmp14, Moxd1, Mst1r, Mtmr11, Mtus1, Myof, Ncs1, Nfib, Nfix, Nfkbiz, Nhsl1, Myc, Nrbp2, P3h2, Pard3, Pard6g, Pbx1, Pcdhgc3, Peli2, Perp, Phospho1, Pik3cb, Pkp3, Plbd1, Plcb3,
Plch2, Plek2, Plekhg6, Plscr3, Plxna1, Plxnb1, Ppfibp2, Ppp1r13l, Ptpn3, Rab7b, Rai14, Ralgps2, Rbfox2, Rcn1, Rhob, Rin2, Ripk4, Rnase4, Rnf144b, Rtkn, Ryk, S100a14, S100a16, Sack1b, Sack1c,
Sash1, Scel, Sdc1, Sdc4, Sema4b, Serinc5, Serpinb8, Sertad4, Sh3d19, Sh3pxd2a, Sh3rf2, Shmt1, Slc22a4, Slc27a3, Slc35f5, Slco4a1, Smo, Sord, Sox7, Stom, Stox2, Sult5a1, Sun1, Sytl1, Tacc2,
Tbc1d10a, Tbc1d8, Tceal8, Tchh, Tenm4, Tfap2c, Tgfbi, Tmem131l, Tmem63b, Tnk1, Tns4, Tnxb, Tpbg, Trim29, Uqcrc1, Usp33, Wdfy3, Wipf3, Wls, Wnt4, Wnt7b, Zcchc14, Zfp185, Zfp385a, Zfyve9

Study: GSE140849
